# CPC006 HA1E 24H-importazole-60.0

Organism: Homo sapiens
Source: Enrichr library LINCS L1000 Chem Pert
Set type: genes differentially expressed after treatment with a drug or compound
Resource: https://clue.io/

Up-regulated or higher (166):
A1CF, ACOX1, ACTG1, ADAM23, ADAP1, ADRA1A, AFF1, AGO2, AKT3, ALDH1L1, AMACR, ANP32A, AP2S1, APOB, APOE, APOOL, AQP1, ARHGAP25, ARHGEF3, ARHGEF6, ARID4B, ARIH1, ARMC6, ASB6, ASF1B,
ASRGL1, ATOH1, ATP2B2, ATP6V0E1, ATXN2L, AURKA, B4GALNT1, BAZ2A, BHLHE40, BIRC5, BMP7, C2CD5, CA4, CASC3, CASP1, CASP6, CAV2, CAV3, CBX3, CCHCR1, CCL25, CCNA2, CCR9, CD209, CD44,
CD7, CDH1, CDH3, CDK10, CDK13, CDK4, CEP57, CGGBP1, CHAT, CHI3L1, CHMP4A, CHST2, COL1A1, CSF3, CT62, CTF1, CTSB, CYP3A43, DDB2, DDIT4, DDX18, DGAT1, DIPK2B, DMD, DNASE1L2,
DPT, DTNB, ECEL1, EIF4E2, EIF4EBP2, EPRS1, ERBB3, FAM174B, FAM184A, FBXL6, FGFR2, FMO3, FUT1, GABRB2, GADD45A, GALR1, GATA1, GBX2, GGT1, GJA9, GMDS, GP9, GPATCH1, GUCY1B1, GUCY1B2,
GYS1, GZMH, HADHB, HCCS, HCG26, HDAC6, HEXB, HIF1A, HIGD1A, HIGD1B, HINT1, HLF, HRAS, HSD17B11, HSPH1, IGHM, INF2, ITGB3, JPT2, KAZALD1, KAZN, KCNMA1, KDR, KHSRP, KLF3-AS1,
KRT5, LSM14A, MAGED2, MAPRE3, MPC2, NDUFA13, NEMP1, NFE2L2, NR0B1, NR0B2, NR2F6, NRF1, NTRK2, OXSR1, PCM1, PLPBP, PMM2, PPY2P, PRPF18, PSMF1, RBM6, RC3H2, RUSF1, SH3BP5, SMC1A,
SNCA, ST3GAL6, SYK, TAOK1, TMEM50A, TMX1, TRIM13, UBE2C, UBE2L6, UTRN, VAV3, ZNF148, ZNF287, ZNF813, ZNF814, ZNF816

Down-regulated or lower (315):
ABCB6, ABCC8, ABCD3, ABCF2, ACAA2, ACKR4, ACSL5, ACTG1, ACTL8, ACTN3, ACVR1, ADAM17, ADAM18, ADAM3A, ADCK2, ADCY2, ADCY3, ADSL, ADSS2, AGK, AGPAT3, AGPAT4, AGRN, AHCY, AKAP13,
AKT1, AKTIP, ALDH3B1, ALDH4A1, ALDH6A1, ALDH7A1, ALPL, AMPD1, AMPD2, AMT, ANK1, ANXA10, ANXA11, ANXA7, AP3D1, APC, APC2, API5, APMAP, ARFIP2, ARHGAP1, ARHGAP33, ARHGEF16, ARPC4, ASAP1,
ASPH, ATF7IP, ATP2A3, ATP2C1, ATP5MJ, ATP6V0E1, ATP6V0E2, AVPR1B, BAIAP3, BBIP1, BCL7B, BCLAF1, BIN1, BIRC7, BNC2, BTD, C2, CALM1, CANX, CAPNS1, CAPRIN1, CASQ2, CCDC59, CCDC92, CCNC,
CCR1, CD1A, CD1B, CD28, CD36, CD53, CD55, CD82, CDC14B, CDC27, CDH6, CDKN2D, CENPE, CEP68, CEP85, CFAP410, CFLAR, CHD7, CHRNA4, CHRNA9, CHRNB1, CHST5, CIAPIN1, CILP, CIZ1,
CLCA2, CLEC7A, CLN3, CLOCK, CLSTN1, CLU, CMAHP, CNOT7, COCH, COL10A1, COL11A1, COL16A1, COPE, COPS8, COPZ1, COX5A, COX7A2, COX7B, CPA2, CPNE6, CPS1, CPS1-IT1, CRB1, CREM, CROCCP3,
CRY2, CRYBB1, CSGALNACT2, CTDP1, CTDSP1, CTSS, CTSZ, CUL9, CYB5R4, CYP2A6, DAAM2, DBF4B, DBP, DCAF8, DCHS1, DCK, DDAH1, DDR1, DDX11, DEFB1, DHRS2, DIDO1, DIO3, DNPH1, DOCK6,
DOCK9, DOK4, DPY19L2P2, DRAM1, DRD1, DTX2, DYRK1B, EDN2, EFHD1, EFNB1, EGFR, EGR1, EHD3, EID1, EIF2AK1, EIF3M, EIF5A, ELOC, EMC8, ENPP1, ENSA, ERBIN, F7, FABP6, FCER2,
FDFT1, FEZ2, FIP1L1, FLAD1, FLJ11292, FLJ20712, FLNA, FLT1, FN1, FOXF1, FTSJ1, GABBR2, GALE, GATA2, GET1, GHITM, GMFB, GMNN, GOLPH3, GORASP2, GPER1, GRIN1, GRIP2, GRK4, GRK6,
GRN, GSTZ1, H4C4, HAX1, HBB, HFE, HK2, HLA-DRA, HTT, IDH3B, IDH3G, IFNGR1, IFRD1, IGF2R, IGFALS, IGFBP1, IGFBP2, ITGB5, ITPKC, ITPR1, JUN, KALRN, KCND2, KCND3, KIR2DS5,
KLK13, KRT14, KRT18, LAMB4, LHFPL2, LHFPL6, LINC00574, LOC100170939, LOXL3, LRRC41, MAPKAPK2, MAPKAPK5, ME2, METTL4, MFNG, MIA2, MKNK1, MLF1, MPP3, N4BP2L2-IT2, NET1, NIBAN1, NKAPD1, NOC2L, NOP14-AS1,
NOS2, NOTCH2, NOX1, NPC1, NPR2, NRIP3, NUP133, NUP62, OXCT1, PCDHA10, PDE4DIP, PDIA6, PHKG2, PIGB, PLA2G15, POP4, POU3F2, PPFIBP2, PPIA, PPID, PPP2R5D, PPWD1, PRDX2, PRKAR1B, PRR5,
PSMC4, PTGES, PTGS1, PTPN1, PTPN2, PUF60, PXN, RADX, RAP2C, RECK, RENBP, RETREG2, RPAP1, RRP12, SLC5A6, SLITRK2, SMYD3, SNHG20, SNX6, SPDL1, SSBP2, TAFAZZIN, TARBP1, TCP11L1, TMED10,
TMPRSS3, TPSB2, TRIM2, VCL, WDR83OS, XBP1, ZNF10, ZNF132, ZNF783, ZNF787, ZNF79, ZNHIT2, ZNHIT3, ZNHIT6, ZSCAN12
